Organism: Homo sapiens
Source: Enrichr library LINCS L1000 Chem Pert
Set type: genes differentially expressed after treatment with a drug or compound
Resource: https://clue.io/

Up-regulated or higher (41):
- ABCC5 (ATP binding cassette subfamily C member 5)
- ABHD4 (abhydrolase domain containing 4, N-acyl phospholipase B)
- ARMCX6 (armadillo repeat containing X-linked 6)
- ASNS (asparagine synthetase (glutamine-hydrolyzing))
- CCDC92 (coiled-coil domain containing 92)
- COL4A5 (collagen type IV alpha 5 chain)
- COL4A6 (collagen type IV alpha 6 chain)
- CYP1B1 (cytochrome P450 family 1 subfamily B member 1)
- DNAJC6 (DnaJ heat shock protein family (Hsp40) member C6)
- E2F2 (E2F transcription factor 2)
- EFS (embryonal Fyn-associated substrate)
- FXYD5 (FXYD domain containing ion transport regulator 5)
- GSDME (gasdermin E)
- GSTM3 (glutathione S-transferase mu 3)
- H1-2 (H1.2 linker histone, cluster member)
- H2AZ2 (H2A.Z variant histone 2)
- H2BC21 (H2B clustered histone 21)
- HECA (HECA ribonucleoprotein granule regulator)
- HSPB7 (heat shock protein family B (small) member 7)
- IPO13 (importin 13)
- JOSD1 (Josephin domain containing 1)
- KDM5D (lysine demethylase 5D)
- KRT17 (keratin 17)
- MAOA (monoamine oxidase A)
- NELL2 (neural EGFL like 2)
- NPY1R (neuropeptide Y receptor Y1)
- P4HTM (prolyl 4-hydroxylase, transmembrane)
- PDE10A (phosphodiesterase 10A)
- PLK1 (polo like kinase 1)
- RAD21 (RAD21 cohesin complex component)
- RGCC (regulator of cell cycle)
- SELENOP (selenoprotein P)
- SERPINB2 (serpin family B member 2)
- SLC16A3 (solute carrier family 16 member 3)
- SLC7A11 (solute carrier family 7 member 11)
- SLC7A8 (solute carrier family 7 member 8)
- SPRED2 (sprouty related EVH1 domain containing 2)
- TBL1X (transducin beta like 1 X-linked)
- TIPARP (TCDD inducible poly(ADP-ribose) polymerase)
- TSC22D3 (TSC22 domain family member 3)
- YKT6 (YKT6 vesicular SNARE protein)

Down-regulated or lower (78):
- ADH5 (alcohol dehydrogenase 5 (class III), chi polypeptide)
- AKAP12 (A-kinase anchoring protein 12)
- ALDH1A3 (aldehyde dehydrogenase 1 family member A3)
- ARL4C (ARF like GTPase 4C)
- ASRGL1 (asparaginase and isoaspartyl peptidase 1)
- CADM1 (cell adhesion molecule 1)
- CD200 (CD200 molecule)
- CD24 (CD24 molecule)
- CD47 (CD47 molecule)
- CEACAM7 (CEA cell adhesion molecule 7)
- CELF2 (CUGBP Elav-like family member 2)
- CFH (complement factor H)
- CFI (complement factor I)
- CLDN3 (claudin 3)
- CLU (clusterin)
- COL9A3 (collagen type IX alpha 3 chain)
- CP (ceruloplasmin)
- CRABP1 (cellular retinoic acid binding protein 1)
- CTSC (cathepsin C)
- CTSZ (cathepsin Z)
- CXCL12 (C-X-C motif chemokine ligand 12)
- CXCL13 (C-X-C motif chemokine ligand 13)
- DKK3 (dickkopf Wnt signaling pathway inhibitor 3)
- DLK1 (delta like non-canonical Notch ligand 1)
- DPYSL3 (dihydropyrimidinase like 3)
- EIF1AX (eukaryotic translation initiation factor 1A X-linked)
- EPHB2 (EPH receptor B2)
- FABP5 (fatty acid binding protein 5)
- FAR2 (fatty acyl-CoA reductase 2)
- FLG (filaggrin)
- GALNT1 (polypeptide N-acetylgalactosaminyltransferase 1)
- GJA1 (gap junction protein alpha 1)
- GNG11 (G protein subunit gamma 11)
- HPGD (15-hydroxyprostaglandin dehydrogenase)
- IGF1 (insulin like growth factor 1)
- IGFBP6 (insulin like growth factor binding protein 6)
- ITM2A (integral membrane protein 2A)
- LAPTM4B (lysosomal protein transmembrane 4 beta)
- LCN2 (lipocalin 2)
- LGALS3BP (galectin 3 binding protein)
- LGR5 (leucine rich repeat containing G protein-coupled receptor 5)
- LIPG (lipase G, endothelial type)
- LOC100505650
- LORICRIN (loricrin cornified envelope precursor protein)
- LRRC17 (leucine rich repeat containing 17)
- MAF (MAF bZIP transcription factor)
- MYC (MYC proto-oncogene, bHLH transcription factor)
- MYLK (myosin light chain kinase)
- NFIB (nuclear factor I B)
- NME1 (NME/NM23 nucleoside diphosphate kinase 1)
- NOP16 (NOP16 nucleolar protein)
- NR2F1 (nuclear receptor subfamily 2 group F member 1)
- NSG1 (neuronal vesicle trafficking associated 1)
- P2RX5 (purinergic receptor P2X 5)
- PDGFRA (platelet derived growth factor receptor alpha)
- PLAGL1 (PLAG1 like zinc finger 1)
- PTGDS (prostaglandin D2 synthase)
- RAB4A (RAB4A, member RAS oncogene family)
- RGS2 (regulator of G protein signaling 2)
- RPL37A (ribosomal protein L37a)
- S100A8 (S100 calcium binding protein A8)
- S100A9 (S100 calcium binding protein A9)
- SCGB2A1 (secretoglobin family 2A member 1)
- SKIC8 (SKI8 subunit of superkiller complex)
- SLC26A2 (solute carrier family 26 member 2)
- SLC26A3 (solute carrier family 26 member 3)
- SLIRP (SRA stem-loop interacting RNA binding protein)
- SLURP1 (secreted LY6/PLAUR domain containing 1)
- SOX9 (SRY-box transcription factor 9)
- SPINK5 (serine peptidase inhibitor Kazal type 5)
- SRI (sorcin)
- SRPX (sushi repeat containing protein X-linked)
- TARP (TCR gamma alternate reading frame protein)
- TFPI2 (tissue factor pathway inhibitor 2)
- TPM2 (tropomyosin 2)
- WWTR1 (WW domain containing transcription regulator 1)
- XIST (X inactive specific transcript)
- YES1 (YES proto-oncogene 1, Src family tyrosine kinase)

Gene set: LJP005 HCC515 24H-HG-5-113-01-3.33
